# CPC004 PC3 24H-prednisolone-10.0

Organism: Homo sapiens
Source: Enrichr library LINCS L1000 Chem Pert
Set type: genes differentially expressed after treatment with a drug or compound
Resource: https://clue.io/

Up-regulated or higher (67):
- ATP6V0A1 (ATPase H+ transporting V0 subunit a1)
- CDH3 (cadherin 3)
- MYCBP2 (MYC binding protein 2)
- XK (X-linked Kx blood group antigen, Kell and VPS13A binding protein)
- PGAM1 (phosphoglycerate mutase 1)
- ITGA4 (integrin subunit alpha 4)
- GOLT1B (golgi transport 1B)
- TAPBPL (TAP binding protein like)
- ATP2B3 (ATPase plasma membrane Ca2+ transporting 3)
- CCDC86 (coiled-coil domain containing 86)
- POLR2I (RNA polymerase II subunit I)
- CLCNKB (chloride voltage-gated channel Kb)
- IGHM (immunoglobulin heavy constant mu)
- FLJ42627 (uncharacterized LOC645644)
- KIF17 (kinesin family member 17)
- TJAP1 (tight junction associated protein 1)
- GPATCH1 (G-patch domain containing 1)
- CTSL (cathepsin L)
- PKLR (pyruvate kinase L/R)
- NCR1 (natural cytotoxicity triggering receptor 1)
- AKAP13 (A-kinase anchoring protein 13)
- MPZL1 (myelin protein zero like 1)
- FBXO24 (F-box protein 24)
- PIGF (phosphatidylinositol glycan anchor biosynthesis class F)
- DYNC1LI2 (dynein cytoplasmic 1 light intermediate chain 2)
- CEP76 (centrosomal protein 76)
- KCNA2 (potassium voltage-gated channel subfamily A member 2)
- LSM14A (LSM14A mRNA processing body assembly factor)
- TG (thyroglobulin)
- PDGFRA (platelet derived growth factor receptor alpha)
- CXCR4 (C-X-C motif chemokine receptor 4)
- HUS1 (HUS1 checkpoint clamp component)
- CHAC1 (ChaC glutathione specific gamma-glutamylcyclotransferase 1)
- GCLC (glutamate-cysteine ligase catalytic subunit)
- WNT7A (Wnt family member 7A)
- NPEPL1 (aminopeptidase like 1)
- IFT122 (intraflagellar transport 122)
- HUNK (hormonally up-regulated Neu-associated kinase)
- OR10J1 (olfactory receptor family 10 subfamily J member 1)
- PTMA (prothymosin alpha)
- REEP4 (receptor accessory protein 4)
- KCND3 (potassium voltage-gated channel subfamily D member 3)
- RREB1 (ras responsive element binding protein 1)
- ADARB1 (adenosine deaminase RNA specific B1)
- WSB2 (WD repeat and SOCS box containing 2)
- PCLAF (PCNA clamp associated factor)
- BTF3P11 (basic transcription factor 3 pseudogene 11)
- TCEAL4 (transcription elongation factor A like 4)
- ABCE1 (ATP binding cassette subfamily E member 1)
- SYNRG (synergin gamma)
- CPD (carboxypeptidase D)
- PRKX (protein kinase cAMP-dependent X-linked catalytic subunit)
- GNG5 (G protein subunit gamma 5)
- YIPF1 (Yip1 domain family member 1)
- DBI (diazepam binding inhibitor, acyl-CoA binding protein)
- ITGA2 (integrin subunit alpha 2)
- PTN (pleiotrophin)
- FBXO7 (F-box protein 7)
- TBC1D1 (TBC1 domain family member 1)
- ARF6 (ARF GTPase 6)
- INTS9 (integrator complex subunit 9)
- IL16 (interleukin 16)
- GABPB1 (GA binding protein transcription factor subunit beta 1)
- KATNA1 (katanin catalytic subunit A1)
- NQO2 (N-ribosyldihydronicotinamide:quinone dehydrogenase 2)
- DNAJB4 (DnaJ heat shock protein family (Hsp40) member B4)
- ALOX5AP (arachidonate 5-lipoxygenase activating protein)

Down-regulated or lower (35):
ACKR4, ADCY2, ARHGAP15, ARHGAP35, ARMC9, ARMCX6, ATF1, ATRX, B4GALT4, B4GALT7, BRD4, CAPRIN1, CCND1, CD7, CDK16, CELA2B, CEP135, CLDN7, COL8A1, CPNE6, CREBZF, DHRS2, DPYD, DR1, DYNLL1,
EDNRB, EPB41L1, FAM163A, H4C4, HNRNPH3, IGL, PTGS1, PVRIG, RMC1, UTP25
